Gene list: FOXP1 Down-Regulated Genes In Human Neural Cells GSE62718
Species: Homo sapiens
Database: Enrichr library HDSigDB Human 2021
Study: GSE62718
Set type: gene signatures collected for Huntington's disease research
Resource: https://www.hdinhd.org/

Genes (284):
ZNF385B, FOS, GBP3, SNTB1, STOX1, ZNF469, STAT2, RYR3, NR4A1, ECI2, SLC47A2, SLX1B, ATP13A4, GRIA2, GABBR2, POSTN, GPRC5B, SEPSECS, B3GAT2, PDE2A, ACTN2, DIPK1C, PHLDA1, MYORG, SOX21,
ABCB1, SLX1A, KLF15, CDKL1, CRISPLD1, NXPH1, TMEM47, XYLT1, PCED1B, HLA-DRA, SLC18A1, ZFPM2, EFEMP1, PTPRT, FGF1, GRIA4, GPNMB, TNFRSF11B, FNBP1, HEY1, GNAO1, HS3ST1, FAM81A, DOCK4, P2RX7,
CHST9, SLC1A4, SYT17, BEST3, SOX5, ADAMTS16, CDH20, PCDH9, CNTNAP3, DLGAP1, VSIG10L, GAB1, SERPINA3, BMP5, LGI1, ARHGAP19, LRRC3B, ITGAV, TINCR, ADM, TGFB2, RHPN2P1, C1QTNF5, COL5A2, VEPH1,
PRDM1, GREM1, HLA-DMA, ITGB5, COL16A1, MYO1E, SLC4A4, SERPINE2, SAT1, PDE3A, DNAJC12, FCGR2A, PHKG1, RPH3A, DACH1, A2M, OTX2, SLCO1C1, HLA-DRB4, OMG, KCNF1, PLOD2, BTN2A3P, ENPP2, GRM7,
CCDC190, TPP1, TAFA5, LEF1, BTN2A2, HLA-DRB3, COL8A1, PCDH10, PDE4B, CD74, BCO1, APBA1, PDGFRA, C1R, CSPG5, APCDD1, EDNRB, TYRO3, IGSF11, DACT2, RORB, IFIT2, GRIK1, NKAIN4, PRICKLE1,
SPARCL1, CIITA, LRRTM4, FGFR2, GBP2, IGF2, NKD1, SEMA5B, GRIK4, MGLL, LHFPL3, FAM135B, SCG3, BCHE, DBX2, RASGRF1, SCN1A, HLA-DQB2, CLEC18A, ZNF436, PDLIM3, CBLN4, MPC1, NUPR1, COL14A1,
HLA-DRB1, SLC7A11, HR, PLPP4, TRPM8, CLEC18C, CCL2, GPX3, SLIT2, KCNN2, AMIGO2, SLC6A20, HNMT, GALNT18, PAQR8, SELENOP, SERPING1, CITED1, GABRG3, ITPRID2, SCUBE2, GDNF, HLA-DQA2, PPP1R14C, DCDC2,
HAS2, PLD5, SLC47A1, CNTNAP3C, PI15, LRP2, CD38, CLEC18B, TFPI, CER1, TMEM231, VCAM1, WEE1, KCNK10, SYNM, EPHA3, ANGPTL1, SGCD, GALNT17, PAPLN, FABP5, IGFBP7, OLFM1, PCDH8, F11R,
MFAP3L, LPAR6, GABRQ, PLEKHH2, HLA-DQA1, ISM2, TMT1A, HLA-DRB5, RFTN2, CTXND1, HLA-DOB, QPCT, SLCO1A2, FABP5P3, PMP2, CLDN11, GBP1, RAP1GAP2, DPP10, CCBE1, COBL, RPE65, NXPH3, BTN2A1, TPRG1,
SMOC1, SNCAIP, HLA-DMB, LPL, RTN1, TLR3, CD59, MAP3K5, PLPPR4, TXLNB, CSRP2, TM4SF1, DMD, GPR88, CDKN2B, TIMP4, KCNMB1, BBOX1, SPATA13, RPS6KA5, COL9A1, PTPRZ1, ITGA2, SYTL2, CNTNAP3B,
MYO7A, FIBIN, LUZP2, GABRB2, OLIG1, MFRP, PLPPR5, COL11A1, GRIN2B, RND2, TSPAN7, ANK1, CDKN2A, HLA-DOA, EFNA1, ATP2B2, ATP1B2, HLA-DQB1, SOX21-AS1, NMNAT2, PLXDC2, NEB, FABP7, SMOC2, KIAA1549L,
TMTC2, LAMP5, SDK1, SCNN1B, ANO1, ALOX5, RHPN2, SYN2, SPOCK2
